# Safe Inhalational Sars Cov-2 GSE150962 1

Organism: Homo sapiens
Source: Enrichr library RNAseq Automatic GEO Signatures Human
Set type: genes differentially expressed between conditions of a GEO RNA-seq study

Up-regulated or higher (250):
MZT1, GTF2H3, RAD51C, ODC1, TIMELESS, DPY19L3, FABP5, DUT, CCDC152, MIS18BP1, UPP1, SFR1, MSRB3, DDX39B, ZGRF1, ZNF33B, KIF11, FAM241A, NEFH, COX20, FGF2, PCK2, RRM2, CELF2, GEN1,
VCAN, PARP1, AP4S1, DIDO1, VRK1, SLC39A10, BCLAF1, STC2, RBBP8, SNRPD1, BRCA2, SLTM, GCSH, LYRM7, CDC7, HNRNPA3, SGCB, ZNF512, TRUB1, SLC7A11, MTHFD2, DKK1, RPGRIP1L, MEST, CIP2A,
HNRNPD, VMA21, CENPE, SUGP2, SRSF6, ECM2, SNAI2, FAM169A, ATP8B2, FAM13B, MCM4, GUF1, KIF14, NSL1, PSAT1, CEP135, RFC3, GSTCD, VEGFA, ANP32E, FUS, SLC43A3, YTHDC2, ZWILCH, CCNA2,
FOXRED1, PEG10, DNMT1, BUB1B, SLC7A5, FLRT2, KRR1, POLQ, BRIP1, ARL4C, ARHGAP11B, DTL, ERI2, FOXRED2, LRRCC1, RP11-206L10.2, SLC26A2, CEP55, FKBP10, CHML, GFM1, HSPA9, NUP155, MAP9, FBXL2,
TRIM66, ZNF860, RBL1, BRCA1, HMGA2, SMC2, MCTP1, TRIM59, CHEK1, HTR7P1, DEPDC1, LUC7L, TYMS, MCM8, NASP, CLN6, SLC20A1, GDAP1, SUSD5, UBXN8, KNTC1, ZBED3, YY2, GPCPD1, AADAT,
HMMR, RUMY3, C5orf63, CCDC15, HNRNPM, NPIPB5, ZWINT, ENOSF1, NCAPG2, NDC1, SRSF10, MST1R, PRIM1, FOXM1, HMGB2, TCTA, MKI67, CYB5R4, MYBL1, ZNF37A, FERRY3, DDIAS, MCM2, CDCA7, ST7L,
CKAP2L, KCNMA1, KNL1, CC2D2A, TCF19, ATAD5, DHFR, NEMP2, LRRC58, GOLIM4, DDX5, CIRBP, HNRNPDL, KIF24, MLH1, PLK1, GINS4, PIGM, CDCA5, KIAA1328, PHGDH, DNAI4, MCM7, PLEKHH2, MDN1,
SFXN2, BLM, SUGCT, ZNF334, PFKFB3, TCOF1, PSPC1, ZNF780B, AGPS, DCK, TAF9B, ALDH1L2, TICRR, DMAC2L, FANCI, NEIL3, ATAD2, PCLAF, SGO2, ZNF326, IPO4, BCKDHB, GJB6, PABIR2, CBX5,
FANCA, CCDC18, HMGN2, CYRIB, ZNF594, ZDHHC21, CEMIP, TRIP13, HELLS, SRBD1, LMNB1, CDK1, OXCT1, PNPO, MRPL42, LARS1, NRG1, PTPRZ1, TSPYL4, MNS1, MTHFD1, RP5-850E9.3, EZH2, GINS1, CYP4V2,
TMPO, GINS2, CYFIP2, IVNS1ABP, CDCA7L, ARHGAP11A, FAM111A, PPARGC1B, LIG1, ASNS, CENPK, MRPL1, PAICS, NKTR, SRSF1, RUVBL1, XPOT, FANCD2, HS3ST1, TPX2, NCAPG, RMDN1, ESCO2, RAD51AP1, DZIP3

Down-regulated or lower (250):
ACAT2 ACLY ACSL1 ACSS2 ADCY6 ADCY9 ADGRL2 AEBP1 AKR1C1 AKR1C2 AKR1C3 AL513122.2 ALOX15B ANGEL1 ARHGAP23 ARRDC2 ATP6V1B1 B3GNT3 B3GNT7 BCAS1 BHLHE40 BLVRA C22orf23 C3 C6orf132
CAB39L CCDC69 CD82 CDH13 CDK14 CDKN1C CDKN2B CEACAM5 CEACAM6 CELSR2 CERCAM CLDN4 CLDN7 CLIC3 COBL COL1A1 COL1A2 COXFA4L3 CRCT1 CRYBG2 CST6 CTDSP2 CXCL16 CXCL17 CYB5R1
CYP51A1 DAPP1 DENND1C DHCR7 DTX4 DUOXA1 DUSP1 DUSP16 EBP ECM1 EDN1 ENDOD1 EPB41L4B EPHB2 EPS8L1 ERBB3 FADS2 FAM114A1 FAM171B FDFT1 FDPS FGF11 FGFBP1 FN1 FNBP1
FSTL1 GAB2 GABARAPL1 GABRP GBP1 GBP3 GDE1 GLCCI1 GLRX GNE GPD1L GPRC5A GSN GTF2IP4 HACD2 HEBP2 HEG1 HLA-C HLA-E HLA-G HMGCR HMGCS1 HOPX HSPB8 HTRA1
IDI1 IDS IGFBP7 IGFL1 IL13RA1 INSIG1 ISG20 ITGB6 ITPR2 KHNYN KLHDC8B KLK5 KLK6 KLK7 KRT16 KRT80 KRT81 LAYN LCN2 LDLR LDLRAP1 LGALSL LINC03040 LIPH LLGL2
LOX LOXL2 LRATD1 LRP11 LTBP2 LURAP1L LYPD3 MAP2 MAPK13 MARCKSL1 MFGE8 MMP13 MMP9 MSMB MSMO1 MT1X MVD MVK MYO1D NDRG2 NEBL NGFR NIPA1 NIPAL2 NLGN2
OAS1 OAS2 OGA OPN3 P4HA2 PACS1 PAQR7 PARP14 PDGFB PDZK1IP1 PEA15 PER1 PGM1 PIK3IP1 PINK1 PLD1 PNRC1 PPARA PPP1R12B PPP1R16B PRKCA PRR15L PRSS8 PTMS PTPRF
QSOX1 RAB11FIP1 RAB11FIP4 RAB3D RAB5B RAET1L RBP1 RDH11 RHBDF2 RHCG RHOV RNPEPL1 RRAS S100A9 S100P SC5D SCD SCGB1A1 SCNN1B SDCBP2 SEC14L2 SERPINA3 SERPINE1 SH3PXD2B SHANK2
SIRPA SLC22A23 SLC25A23 SLC39A8 SLC44A2 SLC44A3 SLC44A4 SLC5A3 SLC6A6 SMOC1 SOWAHB SPINT1 SPRR2A SPRR2D SQLE STARD10 STS SYNPO TAPBP TFAP2A THSD4 TIMP1 TIMP2 TLR1 TMBIM1
TMEM132A TMEM79 TMPRSS11E TNFSF10 TNS1 TP53INP2 TPM1 TRAFD1 TRIM16 TRIM38 TRIP10 TRPV4 TTC7A TTC9 ULK1 VAV3 VGLL3 WFDC2 WIPI1 WNT10A YPEL3 YPEL5 ZDHHC18 ZNF750 ZSWIM4

Study: GSE150962
